# BRD-K75557837

Organism: Homo sapiens
Source: Harmonizome dataset LINCS L1000 CMAP Chemical Perturbation Consensus Signatures
Set type: small molecule perturbation
Association: gene-small molecule associations by differential expression of gene following small molecule perturbation
Measurement: gene expression by L1000 assay

Increased expression (72):
- SCD (stearoyl-CoA desaturase)
- INSIG1 (insulin induced gene 1)
- CNTN2 (contactin 2)
- NSDHL (NAD(P) dependent 3-beta-hydroxysteroid dehydrogenase NSDHL)
- RAPSN (receptor associated protein of the synapse)
- KCNQ1DN (KCNQ1 downstream neighbor)
- MSMO1 (methylsterol monooxygenase 1)
- LDLR (low density lipoprotein receptor)
- KCNC3 (potassium voltage-gated channel subfamily C member 3)
- SREBF2 (sterol regulatory element binding transcription factor 2)
- DHCR7 (7-dehydrocholesterol reductase)
- LSS (lanosterol synthase)
- CNGB1 (cyclic nucleotide gated channel subunit beta 1)
- CYP51A1 (cytochrome P450 family 51 subfamily A member 1)
- FDPS (farnesyl diphosphate synthase)
- PGAM1 (phosphoglycerate mutase 1)
- NKX2-8 (NK2 homeobox 8)
- TBX10 (T-box transcription factor 10)
- DLG4 (discs large MAGUK scaffold protein 4)
- MVD (mevalonate diphosphate decarboxylase)
- WBP2 (WW domain binding protein 2)
- MVK (mevalonate kinase)
- VIPR2 (vasoactive intestinal peptide receptor 2)
- ENSA (endosulfine alpha)
- TNKS2 (tankyrase 2)
- STAT3 (signal transducer and activator of transcription 3)
- MAP7 (microtubule associated protein 7)
- SLC14A1 (solute carrier family 14 member 1 (Kidd blood group))
- BORA (BORA aurora kinase A activator)
- SLC39A1 (solute carrier family 39 member 1)
- ALDOC (aldolase, fructose-bisphosphate C)
- RUSF1 (RUS family member 1)
- SBNO1 (strawberry notch homolog 1)
- ABCG4 (ATP binding cassette subfamily G member 4)
- HMGCS1 (3-hydroxy-3-methylglutaryl-CoA synthase 1)
- MYO1C (myosin IC)
- IFNA6 (interferon alpha 6)
- LAMB3 (laminin subunit beta 3)
- STOM (stomatin)
- PNMT (phenylethanolamine N-methyltransferase)
- ENTPD7 (ectonucleoside triphosphate diphosphohydrolase 7)
- FAAH (fatty acid amide hydrolase)
- GRM3 (glutamate metabotropic receptor 3)
- UBIAD1 (UbiA prenyltransferase domain containing 1)
- TPI1 (triosephosphate isomerase 1)
- HACD3 (3-hydroxyacyl-CoA dehydratase 3)
- RNF167 (ring finger protein 167)
- TMPRSS11D (transmembrane serine protease 11D)
- PRRG4 (proline rich and Gla domain 4)
- SMAD9 (SMAD family member 9)
- PIN1P1 (peptidylprolyl cis/trans isomerase, NIMA-interacting 1 pseudogene 1)
- HYAL4 (hyaluronidase 4)
- FADS1 (fatty acid desaturase 1)
- CCDC57 (coiled-coil domain containing 57)
- DTX3 (deltex E3 ubiquitin ligase 3)
- HIKESHI (heat shock protein nuclear import factor hikeshi)
- NECAB2 (N-terminal EF-hand calcium binding protein 2)
- DOC2A (double C2 domain alpha)
- TPPP (tubulin polymerization promoting protein)
- LOC100130331 (POTE ankyrin domain family, member F pseudogene)
- GRIN2C (glutamate ionotropic receptor NMDA type subunit 2C)
- SNCB (synuclein beta)
- P4HA2 (prolyl 4-hydroxylase subunit alpha 2)
- CHRND (cholinergic receptor nicotinic delta subunit)
- ACAT2 (acetyl-CoA acetyltransferase 2)
- PDE11A (phosphodiesterase 11A)
- SPOP (speckle type BTB/POZ protein)
- ST3GAL1 (ST3 beta-galactoside alpha-2,3-sialyltransferase 1)
- WFDC1 (WAP four-disulfide core domain 1)
- GDNF (glial cell derived neurotrophic factor)
- DIO2 (iodothyronine deiodinase 2)
- IDI2-AS1 (IDI2 antisense RNA 1)

Decreased expression (78):
SYCP2, GNAS, RPL19, DIDO1, EFHC1, ZNF83, PACRG, FAF1, ZBBX, DNAI7, DNAI1, RPL32, MYOZ3, PTGER2, SNX19, CD101, RBKS, RPS24, RPL38, CFAP45, RPS15, FCF1, TPT1, MUC16, PLAAT1,
TARBP1, SLC25A20, CD36, NACA, PPP1R9A, EML1, SIGLEC7, EPS8L1, IL1RAPL2, OR7A10, EPB41L4B, AGBL2, HEXB, FOXJ1, NFATC3, RPLP1, ARHGEF6, SOX11, ZFP30, TADA2A, DYRK2, PEG10, PLCB1, BABAM2, NEK11,
DPEP2, DNAI4, GALR1, ZNF606, LRRC37A3, ZNF217, PROM1, TMX4, DNALI1, FCGR2A, RPS4X, ZC2HC1A, CCDC181, ITGA4, FBXL7, SERPINI2, ELF5, ZNF135, TAF4, ZNF814, ZNF287, SENP7, MAGEA3, LRRC8D, OCEL1,
IFT56, AGO4, CTBS
